# monobenzone-5312

Organism: Homo sapiens
Source: Harmonizome dataset CMAP Signatures of Differentially Expressed Genes for Small Molecules
Set type: small molecule perturbation
Association: gene-small molecule associations by differential expression of gene following small molecule perturbation
Measurement: gene expression by microarray

Increased expression (100):
- SFI1 (SFI1 centrin binding protein)
- RHBDD3 (rhomboid domain containing 3)
- DNAJB9 (DnaJ heat shock protein family (Hsp40) member B9)
- OGFOD3 (2-oxoglutarate and iron dependent oxygenase domain containing 3)
- IL4R (interleukin 4 receptor)
- TTC38 (tetratricopeptide repeat domain 38)
- EIF2AK2 (eukaryotic translation initiation factor 2 alpha kinase 2)
- HLCS (holocarboxylase synthetase)
- MAPT (microtubule associated protein tau)
- RBPMS (RNA binding protein, mRNA processing factor)
- SIX2 (SIX homeobox 2)
- IL6R (interleukin 6 receptor)
- FAS (Fas cell surface death receptor)
- TAF1C (TATA-box binding protein associated factor, RNA polymerase I subunit C)
- ARTN (artemin)
- ZNF510 (zinc finger protein 510)
- MVD (mevalonate diphosphate decarboxylase)
- JAG1 (jagged canonical Notch ligand 1)
- BMP4 (bone morphogenetic protein 4)
- C5AR2 (complement C5a receptor 2)
- C10orf95 (chromosome 10 open reading frame 95)
- SRRM2 (serine/arginine repetitive matrix 2)
- GREB1 (growth regulating estrogen receptor binding 1)
- FGFR4 (fibroblast growth factor receptor 4)
- FOXN3 (forkhead box N3)
- LMF2 (lipase maturation factor 2)
- TRIM2 (tripartite motif containing 2)
- NADK (NAD kinase)
- MYL10 (myosin light chain 10)
- S100A4 (S100 calcium binding protein A4)
- TCP11L1 (t-complex 11 like 1)
- TTLL3 (tubulin tyrosine ligase like 3)
- EIF2AK1 (eukaryotic translation initiation factor 2 alpha kinase 1)
- FADS3 (fatty acid desaturase 3)
- NAV2 (neuron navigator 2)
- PMAIP1 (phorbol-12-myristate-13-acetate-induced protein 1)
- RAB3IL1 (RAB3A interacting protein like 1)
- DMC1 (DNA meiotic recombinase 1)
- TBX10 (T-box transcription factor 10)
- CFLAR (CASP8 and FADD like apoptosis regulator)
- PAX5 (paired box 5)
- PGBD5 (piggyBac transposable element derived 5)
- TCF7 (transcription factor 7)
- SFXN3 (sideroflexin 3)
- INO80D (INO80 complex subunit D)
- POLL (DNA polymerase lambda)
- EML3 (EMAP like 3)
- ABCD1 (ATP binding cassette subfamily D member 1)
- TADA2A (transcriptional adaptor 2A)
- KAT6B (lysine acetyltransferase 6B)
- FLCN (folliculin)
- CYP17A1 (cytochrome P450 family 17 subfamily A member 1)
- JRK (Jrk helix-turn-helix protein)
- MAP1S (microtubule associated protein 1S)
- DTX2P1-UPK3BP1-PMS2P11 (DTX2P1-UPK3BP1-PMS2P11 readthrough, transcribed pseudogene)
- ZNF318 (zinc finger protein 318)
- CD82 (CD82 molecule)
- LMNA (lamin A/C)
- VIPR2 (vasoactive intestinal peptide receptor 2)
- SREBF2 (sterol regulatory element binding transcription factor 2)
- HMOX1 (heme oxygenase 1)
- IKZF5 (IKAROS family zinc finger 5)
- TMPRSS3 (transmembrane serine protease 3)
- DOK1 (docking protein 1)
- ASPH (aspartate beta-hydroxylase)
- IRF6 (interferon regulatory factor 6)
- OSBPL2 (oxysterol binding protein like 2)
- RAB3A (RAB3A, member RAS oncogene family)
- RASAL1 (RAS protein activator like 1)
- ABHD6 (abhydrolase domain containing 6, acylglycerol lipase)
- CYP1A2 (cytochrome P450 family 1 subfamily A member 2)
- CD40 (CD40 molecule)
- IFIH1 (interferon induced with helicase C domain 1)
- KIF1A (kinesin family member 1A)
- AAGAB (alpha and gamma adaptin binding protein)
- SLC1A4 (solute carrier family 1 member 4)
- DDX11 (DEAD/H-box helicase 11)
- DEAF1 (DEAF1 transcription factor)
- LRP5L (LDL receptor related protein 5 like (pseudogene))
- TBL1Y (transducin beta like 1 Y-linked)
- BCKDHB (branched chain keto acid dehydrogenase E1 subunit beta)
- CYLD (CYLD lysine 63 deubiquitinase)
- SGSH (N-sulfoglucosamine sulfohydrolase)
- SEC24D (SEC24 homolog D, COPII component)
- TMEM63A (transmembrane protein 63A)
- FGD1 (FYVE, RhoGEF and PH domain containing 1)
- ARHGDIA (Rho GDP dissociation inhibitor alpha)
- MAP3K9 (mitogen-activated protein kinase kinase kinase 9)
- PKD1 (polycystin 1, transient receptor potential channel interacting)
- OASL (2'-5'-oligoadenylate synthetase like)
- LSS (lanosterol synthase)
- DNMT3A (DNA methyltransferase 3 alpha)
- ABHD2 (abhydrolase domain containing 2, acylglycerol lipase)
- APOC1 (apolipoprotein C1)
- NR4A1 (nuclear receptor subfamily 4 group A member 1)
- VAX2 (ventral anterior homeobox 2)
- CISH (cytokine inducible SH2 containing protein)
- SLC1A7 (solute carrier family 1 member 7)
- OGFOD2 (2-oxoglutarate and iron dependent oxygenase domain containing 2)
- TPST2 (tyrosylprotein sulfotransferase 2)

Decreased expression (99):
- SLC2A8 (solute carrier family 2 member 8)
- HMGB3 (high mobility group box 3)
- PIMREG (PICALM interacting mitotic regulator)
- BICRA (BRD4 interacting chromatin remodeling complex associated protein)
- KIF20B (kinesin family member 20B)
- TIMM9 (translocase of inner mitochondrial membrane 9)
- SH3GL1 (SH3 domain containing GRB2 like 1, endophilin A2)
- H3C8 (H3 clustered histone 8)
- SUN2 (Sad1 and UNC84 domain containing 2)
- WDR46 (WD repeat domain 46)
- LMNB1 (lamin B1)
- GAR1 (GAR1 ribonucleoprotein)
- EPHA4 (EPH receptor A4)
- EHD3 (EH domain containing 3)
- SNORA21 (small nucleolar RNA, H/ACA box 21)
- H2AC11 (H2A clustered histone 11)
- CDC73 (cell division cycle 73)
- PTTG1 (PTTG1 regulator of sister chromatid separation, securin)
- H1-3 (H1.3 linker histone, cluster member)
- LINC00115 (long independently transcribed non-coding RNA 115)
- CCNB1 (cyclin B1)
- C9orf40 (chromosome 9 open reading frame 40)
- CDCA3 (cell division cycle associated 3)
- MAP9 (microtubule associated protein 9)
- TROAP (trophinin associated protein)
- DHRS7B (dehydrogenase/reductase 7B)
- LMCD1 (LIM and cysteine rich domains 1)
- ACVR2A (activin A receptor type 2A)
- PPP1R3C (protein phosphatase 1 regulatory subunit 3C)
- CILK1 (ciliogenesis associated kinase 1)
- CTSC (cathepsin C)
- ZNF273 (zinc finger protein 273)
- WWC2 (WW and C2 domain containing 2)
- HMMR (hyaluronan mediated motility receptor)
- NDC80 (NDC80 kinetochore complex component)
- ARID5B (AT-rich interaction domain 5B)
- SULT2B1 (sulfotransferase family 2B member 1)
- HMGB3P1 (high mobility group box 3 pseudogene 1)
- TACC3 (transforming acidic coiled-coil containing protein 3)
- CENPF (centromere protein F)
- KIF23 (kinesin family member 23)
- TMEM230 (transmembrane protein 230)
- PAFAH1B2 (platelet activating factor acetylhydrolase 1b catalytic subunit 2)
- JRKL (JRK like)
- TOP2A (DNA topoisomerase II alpha)
- GHR (growth hormone receptor)
- KIF11 (kinesin family member 11)
- KIF14 (kinesin family member 14)
- H2AC6 (H2A clustered histone 6)
- H2AC25 (H2A clustered histone 25)
- H4C3 (H4 clustered histone 3)
- H2BC10 (H2B clustered histone 10)
- ARHGAP11A (Rho GTPase activating protein 11A)
- ANKFY1 (ankyrin repeat and FYVE domain containing 1)
- SPDL1 (spindle apparatus coiled-coil protein 1)
- STIL (STIL centriolar assembly protein)
- CENPE (centromere protein E)
- SMYD3 (SET and MYND domain containing 3)
- TTK (TTK protein kinase)
- CYP2J2 (cytochrome P450 family 2 subfamily J member 2)
- H2AC14 (H2A clustered histone 14)
- NR1H3 (nuclear receptor subfamily 1 group H member 3)
- ANKZF1 (ankyrin repeat and zinc finger peptidyl tRNA hydrolase 1)
- ARHGAP12 (Rho GTPase activating protein 12)
- DNAJC24 (DnaJ heat shock protein family (Hsp40) member C24)
- KIF18A (kinesin family member 18A)
- CENPA (centromere protein A)
- PMP22 (peripheral myelin protein 22)
- H1-0 (H1.0 linker histone)
- CKS2 (CDC28 protein kinase regulatory subunit 2)
- AP1AR (adaptor related protein complex 1 associated regulatory protein)
- AURKA (aurora kinase A)
- NUSAP1 (nucleolar and spindle associated protein 1)
- PLK1 (polo like kinase 1)
- METTL2B (methyltransferase 2B, tRNA N3-cytidine)
- CCDC92 (coiled-coil domain containing 92)
- TPX2 (TPX2 microtubule nucleation factor)
- TESK2 (testis associated actin remodelling kinase 2)
- CCNB2 (cyclin B2)
- CKAP2 (cytoskeleton associated protein 2)
- UBE2S (ubiquitin conjugating enzyme E2 S)
- TRAF6 (TNF receptor associated factor 6)
- C11orf71 (chromosome 11 open reading frame 71)
- UBQLN4 (ubiquilin 4)
- DEPDC1 (DEP domain containing 1)
- CDC20 (cell division cycle 20)
- ARID3A (AT-rich interaction domain 3A)
- SLC6A14 (solute carrier family 6 member 14)
- GUCY1B2 (guanylate cyclase 1 soluble subunit beta 2 (pseudogene))
- KIF20A (kinesin family member 20A)
- DDX31 (DEAD-box helicase 31)
- ASPM (assembly factor for spindle microtubules)
- ECT2 (epithelial cell transforming 2)
- AURKB (aurora kinase B)
- PSRC1 (proline and serine rich coiled-coil 1)
- RACGAP1 (Rac GTPase activating protein 1)
- METTL4 (methyltransferase 4, N6-adenosine)
- DLGAP5 (DLG associated protein 5)
- UBE2C (ubiquitin conjugating enzyme E2 C)
